Organism: Mus musculus
Source: Enrichr library RNA-Seq Disease Gene and Drug Signatures from GEO
Set type: genes differentially expressed between conditions of a GEO RNA-seq study
Resource: http://www.ncbi.nlm.nih.gov/geo/

Up-regulated or higher (498):
Ftl1, Habp2, Serpina1a, Gm10275, Mcl1, Mug2, Keg1, F13b, Nt5e, Lcn2, 2810459M11Rik, Abat, Slc25a15, Marco, Mup3, Hnf4a, Nbr1, Ppp1r3c, Vsig4, Ddx17, Lap3, C9, Stat3, Slco2a1, Sec61a1,
Acat3, Gm5641, Slco1a1, Bltp1, Slc22a7, C1ra, Ctsc, Fpgs, Cdh1, Cyp2d9, Mims1, Alb, Mal2, Lifr, Psmd11, Gm10123, Pid1, Gpx1, Slc41a2, Prlr, Calu, Psmd1, Evi5, Rpl10, Xbp1,
Tars1, Cyp2c29, Apom, mt-Atp6, Orm2, GM28046, Tubb4b, Cul1, Plg, Gm45038, Tpm3, Selenbp2, Lamp2, Cyp1a2, Gclm, Tmem176b, Mup20, Adgrl2, Sdr9c7, Helz2, Cluh, Papola, Cbs, Ubxn4, Eps8l2,
Pzp2, Iigp1, Lrrc3, Itih4, Als2, Clu, Rnf213, Iigp1c, Aldh1b1, Gnmt, Lbp, Idi1-ps1, Ebp, Hacl1, Cyp2c70, Baat, Lasp1, Hsd17b6, Gm12671, Hsd17b12, Chchd10, Ass1, Slc16a2, Gldc, Arhgef12,
Ptprf, Ifitm3, Ube2v1, Tymp, Chka, St3gal1, Cyp3a59, Fga, Cyp3a25, Cnot1, Gpd1, Gm9800, Abca8b, Cyp2c67, Albfm1, Mbl1, Ddc, Fbxo21, Ctnnd1, Ap2a2, Abca1, Sigmar1, Hao1, Lpl, H2-T22,
Gm5537, Cyp2c69, Plcxd2, Gm15542, Med8, Mup7, Igf1, Apcs, Fgl1, H6pd, Fth1, Prox1, Cldn2, Sumo3, Amt, Txnrd1, Bhmt, H2-D1, Nnmt, Aars1, Amfr, Cyp8b1, Gm17131, S1pr1, Psmc2,
Cd302, A1cf, Hpgd, Mthfd1, Clec4f, Mug3-ps, Hbs1l, Gm28439, Cpeb4, Igfals, Ces2a, Clpx, Cxadr, mt-Nd4l, Hspa5, Prpf8, Ctsl, Ppa1, Ssr1, Fn1, Mmd2, Ephx1, Sec63, Irgm2, Apof,
Abcb4, Lrg1, Igfbp2, Pdia4, Tmem176a, Chd4, Gabarapl1, Hspd1, Nopchap1, Gm6863, Cxcl12, G3bp2, Ces1c, Cyp3a11, Osbpl8, Serpind1, Aldh1a1, Gjb1, Depp1, Rdh7, Apob, Nudt7, Atp8b1, Steap4, Atp5f1b,
Sel1l, H2bc4, Cfhr1, Psmd2, Skp1, Hadha, C8a, Cpn2, Cyp2c23, Gclc, Plxnb2, Uso1, Hp, Gsap, Dlc1, Cyp2c50, Ldha, Fbp1, Cfhr4, C130074G19Rik, Nr1d1, Agpat2, F10, Palld, Slc22a30,
Bst2, Cyp2c38, Slc3a1, Hyou1, H2-T23, Tubb2a, Morf4l2, Saa1, Usp9x, Gm42785, Ppib, Lrp1, Kank1, Ccdc47, Abcd2, Mug7-ps, Serpina3k, Psen2, Dhrs3, Gstp1, Hsd3b3, Acmsd, Hal, Egfr, Macf1,
Apoa1, Cyp7a1, Crp, Cyp3a13, Ndfip1, Dnaja1, Magt1, Sorbs2, Cyp2c54, Gspt1, Cth, A1bg, C6, Pdcd4, Cfh, Csad, Tnfaip2, Ugt2b5, Actg1, Lonp2, Prkd3, Nat8f2, Gm42669, Hspa4, Sdr42e1,
Hnrnpf, Cpb2, F5, Edem1, Apoe, Aplp2, Erlin1, Cd5l, Nav2, Stat1, Sat1, Rdx, Cfi, Serpina1c, Arrdc3, Gm17132, Atp11c, Insig1, Afm, Wnk1, Itgb1, Tgm2, Clock, Tpt1-ps3, Anp32a,
Kynu, C4bp, Mup9, Mlec, Ndst1, Gjb2, Hsp90b1, Fgg, Paqr9, Acox2, Etnppl, Psap, Gm7536, Cldn1, Ca3, Lyz2, Selenoi, Igfbp1, Qprt, Ugt2b36, Lcat, Gm4735, Spcs3, Gm28661, Gm4952,
C1qc, Psma1, Ugt3a1, Eif3c, Amdhd1, Tmem72, Akr1c6, Rbp1, Ggcx, Suox, Csf1r, Dhrs7l, Ddi2, Aldh8a1, Irgm1, Osgin1, Ugdh, Pttg1ip, Mug1, Stra6l, Actb, Zfp207, Ppm1k, Avpr1a, Rnase4,
Ghitm, Pdia3, Bsg, Coq8a, Aox3, Slc6a6, Itih2, Tmem19, Hsph1, Rpl7l1, Ubqln1, Hsd3b7, Abcb11, C4b, Mfsd1, Dynll2, Stt3b, Rpl23a-ps3, Ubb, Hc, Pros1, Ctss, Cyp4f14, Arhgef19, C8b,
Phyh, Insig2, Mbl2, Krt18, Elovl2, AI182371, Stk11, F11, Ugt2b35, Fads6, Hmgcs1, Gm10359, Adh4, Fndc3a, Acnat1, Ap1g1, Masp1, Vcp, Atl3, Hsd17b2, Kpnb1, Slc38a6, Mtus1, Ahsg, Cltc,
Eif1a, Hnrnpab, Tuba4a, Huwe1, Hnrnpu, Kyat1, Tmsb4x, Serpina10, Hsp90ab1, Pter, Ptprk, Atp2a2, Arl6ip1, Cald1, Hspa8, Dnajb11, Pcdh1, Mpeg1, Rpl13a, Arl5a, Tapbp, Serpina1e, Hpx, Spcs2, Caprin1,
Hdlbp, Agxt, Ugt2b1, Pdia6, Ambp, Ces3a, Calr, Grhpr, Cyp2j5, Manf, Acnat2, Apon, Cpox, Ceacam1, Net1, Fgb, Sdc1, Fermt2, Gm42927, Bcl6, Tex2, Iars1, Ppp2ca, Syvn1, Atf5,
Trip12, Abhd2, Qsox1, Ubr4, Serpinf2, Sppl2a, Mmp19, Cldn3, Gm8893, Canx, Hsp90aa1, Mup14, Col18a1, Ttr, Vtn, Mup11, Myh9, Glud1, Nr2f6, mt-Nd5, Sqstm1, Itih1, Os9, Itih3, C3,
Serping1, Efna1, Lgals9, Bzw1, Cp, Ly6e, Dcaf11, Pnkd, Tuba1c, Cfb, Rrbp1, Sdc3, Ubc, Crot, Cmtm6, Lipa, Acat1, Psmc1, Rplp0, Atp6v1e1, Nars1, Gm12918, Oat

Down-regulated or lower (496):
Ppia, Hmgb1, Bnip3, Optn, Abcd3, Suclg2, Pbld2, Cdip1, Slc25a39, Kcnk5, Rab43, Atp6-ps, Acsl5, Pdha1, Rapgef4, Sult2a5, Echdc2, Cipc, Ptp4a1, Il6ra, Acox1, Pdk2, Cpt1a, Hhex, P4hb,
Hycc2, Mt2, Mfsd2a, Man2a1, Atp5pf, Pipox, Pcbp2, Klf3, Rorc, Eif1, Akr1c14, Slc16a10, Hamp2, BC089597, Gpt2, Hs6st1, Atp5f1a, Me3, Aqp8, Mt1, Vegfa, Pcx, Sord, Adh5, Eno1,
Clec2d, Rpl7, mt-Nd4, Rhobtb1, Cyth1, Fmo3, Mup2, Mup16, Alas1, Txnip, Apoa2, Cep85, Selenop, Gm4631, Bhlhe40, Cyp2d26, Elovl6, Aacs, Mup19, Atp5pb, Tmem106b, Qdpr, Mgam, Sqor, Eif4b,
Plin2, Cnbp, Cyp2d22, Nucks1, Wbp1l, Vwa8, Gsta3, Cers2, Pemt, Aldh9a1, Tmed5, St3gal5, Uroc1, mt-Nd2, Ppp1r3b, Serpina3m, Ncoa4, Ak3, Cat, Serpinc1, Eif4ebp3, Aldh6a1, Kng1, Hsd11b1, Ugt1a5,
Hrg, Tlcd1, Hmgcs2, Gm28438, Aldh2, Tlcd4, Slc25a51, Adh1, Cyp2b13, Pex11a, Papss2, Aldh3a2, Tcn2, Ptms, Usp2, Cish, Cyp2a4, Ehhadh, Smoc1, Tmem205, Ephx2, Msmo1, Slc38a3, Arhgef26, Ces2e,
Acot12, Acacb, Fmo2, Gpi1, Ugp2, Hebp1, B2m, Tmbim6, Gne, Fabp1, Lpin1, mt-Nd3, Ugt2b34, Sec24a, Mup17, mt-Co1, Bkgd, Idh1, Cyp2e1, Cdo1, Stard10, Rida, Acad11, Spp2, Nr1i3,
Pdxk, Phlda1, Mgll, Abhd14b, Atl2, Mup1, H2-Q10, Cyp2b9, Abcc2, Hmgcr, Kng2, Slc10a1, Klf13, Cyp2a5, Pck1, Angptl3, Ddx3x, Slc25a10, Chd9, Ell2, Luc7l2, Naca, Upb1, Tle5, Osbpl1a,
Clmn, C1s1, Etfa, Hsd17b13, Fkbp5, Mup10, Apoc1, Errfi1, Slc25a47, Gc, Cyp39a1, Akr1d1, Per2, Fah, Nr1i2, Sult2a8, Mup15, Per3, Nadk, Aldh1l1, Me1, Rnf103, Ldlr, Acadl, Atp1a1,
Hpd, Ces3b, Tpt1, Lactb2, Serinc3, H2-K1, Rgs16, Khk, Chp1, Hgfac, Gys2, Adk, Fbxo31, Fzd4, Per1, Ttc39c, Haao, Cyp27a1, Hlf, Pex19, Lpcat3, Miga1, Nmrk1, Tef, Slc22a27,
Uqcrc2, Furin, Cyp4a14, Slc39a14, Tat, Cmpk1, Mknk2, Hsd17b7, Ddx5, Pctp, Epas1, Acsl1, Gstt3, Lpin2, Serpina1d, Zbtb16, Dnajb6, Ndrg2, Mpc1, Slc1a2, Eif2s3x, Nlrp6, Fgf1, Trp53inp2, Ahcyl,
Cyp2a22, Srsf5, Sdha, Cyp4v3, Gpcpd1, Bbox1, Pklr, Hykk, Pcmtd1, Uox, Stard4, Rpl10-ps3, Acaca, Mylk, Atp5pd, Bche, Pnpla8, Pygl, Nherf1, Mup13, Srebf1, Sc5d, Cyp2a12, Gm8355, Echs1,
Igfbp4, Gstm1, Acaa2, Dhdh, Retsat, Sult2a1, Abcg8, Apoa4, Slco2b1, Aldob, Bdh1, Uqcrb, Ahcy, Slc22a1, Chpt1, Gbe1, Slc47a1, Hibadh, Acot3, Aspg, Gcdh, Dgat2, Cyp2f2, Apoc3, Eef1a1,
Ppp1r15b, Vnn1, Slc25a13, Gdi2, Ak2, Pank3, Cyp4a10, Sod1, Slc37a4, Prdx6, Zfp970, Hpn, Pgk1, Acsm3, Slc27a5, Itm2b, Cyp17a1, Zranb1, Ces1d, Got1, Sult1a1, Slc25a5, Cyb5r3, Selenbp1, Coq10b,
Tkfc, Npc1, Pigr, Ugt1a1, Slc16a12, N4bp2l1, Sult2a6, Aadac, Cyp2c37, Mtrnr2l7, Tmed2, Wwp1, Glt1d1, Slc2a2, Acadvl, Pah, Rsrp1, Sephs2, Cyb5a, Trak1, Dbp, Dbi, Apoa5, Sult2a2, Sult1d1,
Slc27a2, Dmgdh, Gstt2, Cox6b1, mt-Nd6, Pcyt2, Pgm2, Acly, Slc25a25, Hadh, Tecr, Ces1g, Asl, Cd1d1, Inmt, Gstt1, Insr, Abcc3, Abcg5, Fads1, Pcsk6, Maob, mt-Cytb, mt-Co3, Rdh9,
Cps1, Pdhb, Fdps, Tspan12, Slco1a4, Prdx1, Slc38a4, Cyp2d10, Ak4, Pgrmc1, Sf3b1, Orm1, Ivns1abp, Nr1d2, Hacd3, Sds, Gapdh, Gm29216, Azin1, Slco1b2, Azgp1, Ctsd, Gstz1, Asgr1, Ccnl2,
Aco2, Mafg, Glul, Ttc23, Ciart, Kif1b, Por, Apoc4, mt-Co2, Gsta2, Mgst1, Serpinf1, Reep6, Fmo1, Decr1, Sardh, Gpam, Otc, Angptl4, Ap3m1, Upp2, Fxyd1, Pon1, Mia2, Stard5,
Mast3, Mup18, Lypla1, Sfxn1, Scp2, Nrn1, Thrsp, Hsd17b11, Nfib, Fnip2, Slc29a1, Mtss1, Pdk1, Sar1b, Serpina6, Ptprd, Cyp2c40, Cyp3a41a, Prodh, Sqle, Sult3a1, Acadm, Sult2a4, Serpina1b, Herpud1,
Ces1e, mt-Nd1, Fmo5, Slc20a1, Apoh, Tns1, Hdgf, Fnip1, Rdh16, Zpr1, Decr2, Rgn, Fasn, Rbp4, Rnf13, Vdac1, Slc38a2, Nampt, Mafb, BC005537, Cd36, Lipc, Mttp, Slc7a2, Cox6c,
Fads2, Ech1, Lars2, Noct, Rmnd5a, Mat1a, Eci2, Tkt, Slc16a7, Etnk2, Hamp, Bhmt2, Aqp9, Acaa1b, Acss2, Arg1, Tob1, Mup-ps16, Rarres2, Zfand6, Pank1

Gene set: Dioxin Liver 0.01 GSE62902
Study: GSE62902
